Organism: Homo sapiens
Source: Harmonizome dataset Carcinogenome Chemical Perturbation Carcinogenicity Signatures
Set type: small molecule perturbation
Association: gene-small molecule perturbation associations by differential expression of gene following small molecule perturbation
Measurement: gene expression by L1000 assay

Increased expression (633):
BLCAP, INPP1, POLD4, ABHD4, P4HA2, LRP10, TIMP2, CCDC92, DDB2, IGFBP3, LCN2, H2BC12, MVP, H2BC21, P4HTM, MINDY1, LRPAP1, CEBPZ, MICALL1, CLPX, MCOLN1, EGR1, GPC1, PRKCQ, FBXL12,
RBKS, DUSP14, TERF2IP, CPSF4, KIFBP, DFFA, INTS3, BACE2, RPS6KA1, FOSL1, NIT1, FOXJ3, MAN2B1, SKIC2, TRIB1, ASCC3, ABCB6, FOXO4, STX4, TOMM34, GRN, TUBB6, ACOT9, APH1B, SHC1,
PNRC1, ATP6AP1, GADD45A, CNPY3, RALB, IER3, PIGT, NOTCH1, ID2, SLC29A3, VPS28, ATP1B1, DUSP6, ADGRG1, YPEL5, DRAP1, BECN1, SCAND1, MAP7D1, TWF2, RBM15B, ADO, MNT, PSMB8, PAF1,
GABRE, LAP3, KDM5A, PRKCD, PSMB10, HSPBAP1, UBE2A, SGCB, HSPB1, CSNK1G3, ZNF79, TREM2, IL4R, TP53I3, RSF1, KHDC4, EPHB2, ST3GAL5, MLLT11, ELL2, CTTN, FLRT2, SCPEP1, ITFG1, MAPK13,
HECTD3, PTPN6, EAPP, GLRX, HDAC7, KLHL21, UFM1, CHKB, ANKRA2, ABCG1, MRPL33, SLCO3A1, TMEM59, COL7A1, LAMB3, H1-2, HSD17B14, PI4K2A, PLA2G15, SMAD3, DYNLT3, TNFSF9, GALE, PHLDA3, DNASE1L1,
PIGG, STK10, PHF21A, BAX, RELB, YAP1, SYNPO, SIRT1, CDKL3, CAB39, MTCH1, ARAP1, UBE2Q1, MAPK8, PLK3, H2AC6, KCNS3, F8A2, MEIS1, RNF25, H2AC19, THUMPD2, SAA2, SPSB1, EMC7,
ST18, CAVIN1, FEZ2, YY1AP1, FAM50A, MEAF6, RNF139, ZW10, BABAM2, HCFC2, MMAB, AAMDC, TNFRSF12A, SOCS2, KDM3A, FILIP1L, QRICH1, EGFR, CSK, EPHA2, TSPAN12, S100A13, HSD17B3, MALT1, SQSTM1,
SEC24C, AMOTL2, TPST1, NRP1, TRIM8, PMAIP1, PINK1, FAU, GPR87, CFB, FLRT3, CYTH2, ATG2A, ARPC2, SCRN3, MYLK, ZC3H12A, YTHDF1, FSTL3, TGFB1I1, IP6K2, ZNF432, ITGAV, DDR1, TINF2,
RASAL2, COL4A6, ROM1, CALCOCO1, LRCH3, MBNL2, TRIM38, PROCR, ZNF646, GPN2, VPS11, SERINC3, NUAK2, WLS, PPL, MAD2L1BP, CSAD, FURIN, RNF220, MICAL1, FIS1, ATG9A, LOC124900275, GSDME, ARAP3,
CCNJL, SNIP1, CCNL2, THSD1, TEX10, FAM32A, ORMDL2, TUBA4A, GOLGA8F, KCTD17, HTRA1, RNF113A, ORAI3, VEGFC, UIMC1, ERCC5, CYCS, ALAS1, BAZ2B, SUPT5H, HSPA1A, SLC10A3, RCOR3, NCF2, TUBG2,
ADNP, FAM3A, CEACAM6, ABCF3, SUPT7L, PIP5K1A, LGALS8, HSF2BP, INPP5D, GDI1, HMGCL, MAF, SLC12A6, ALDH3B1, WDR83OS, RB1CC1, RAB38, MBD5, EHD2, HLA-DMB, THAP10, WDR44, SNX7, AUP1, SLC50A1,
VAMP8, STAT1, CPM, OLFML2A, ARMCX4, XPC, TRIAP1, POLG2, ZBED5, TIGAR, AKAP8, H2AC25, ZMAT3, TBPL1, BBC3, ABLIM3, RUSC2, NFKBIA, PBXIP1, CDR2L, STN1, SERINC1, EPAS1, GIPC1, ANKZF1,
CNPY4, CASC3, GBA1, MEIS2, DOK7, CDK5RAP1, MKNK1, GAK, H2BC5, MIDEAS, PLEK2, PLS1, DKK3, DYRK3, SRP14, JMJD1C, TSGA10, ULK1, CPTP, EIF1B, SYNRG, CCDC186, HADHB, MTX2, SESN1,
FBRS, TACR2, FRS2, ZNF384, RING1, PHF1, EFHC1, RB1, GRWD1, SSBP2, CIC, IRF9, TNIP1, CORO7-PAM16, ZBTB43, BACE1, PAAF1, ASXL1, COX8A, LAMC2, TNKS2, HINFP, YIPF3, CLTB, CDC42EP3,
BCAR3, HCFC1R1, PCDHGA5, MPV17, ENPP4, CLK3, DDRGK1, UBFD1, RPRD2, TSPAN1, LSR, RIC8A, IPO13, DLGAP4, CTSF, KDR, MOSPD1, GIGYF2, FOSL2, FASTKD5, SLC67A1, KLHL24, APOL2, SLC4A1AP, SETBP1,
GABARAPL1, CAVIN3, PPCS, AHNAK2, BTG2, NBEA, DDX27, CRIPT, HOXA10, MEF2D, ABCC10, FOXD1, DUSP10, OXSR1, RABGGTA, PRSS23, EPB41L4A, CUL7, HPSE, TMC5, EED, ZNF557, TRIM22, PRR15L, HLA-B,
EIF4G3, PEX12, ABCD1, METTL25B, KLHL20, DUSP11, NSUN3, MUC13, ATP6V0E1, SCG5, SCAMP2, NCOA6, RHBDF1, NSDHL, CHD8, UBXN7, SLC9A1, CD47, MSLN, EHD4, UFC1, APBB1, LIF, CLPB, ARHGEF17,
BMP1, RBM22, FXR2, LMBR1L, LPAR3, MTMR14, TAX1BP3, NOL3, MAFF, TMED1, KCNK1, TRAPPC12, SNAI2, GSTZ1, TRAPPC14, CTNNAL1, SETD1A, STX18, SMIM29, MAP3K14, IST1, SMURF1, MDM2, EDN1, TMEM131,
OPTN, MAPKBP1, EMSY, EYA1, ELAVL3, AP1G1, NOX5, MAP4K3, MRPS15, CGRRF1, BTG1, EIF2B2, CTSD, CLSTN3, RFX5, AOPEP, EP300, H2BC4, MYL12B, CFLAR, CST8, CTSC, COL17A1, YRDC, ATG12,
CD70, GULP1, STXBP2, ALDH7A1, RIPK1, PHTF1, KDM6A, SNAPC2, TRIT1, LOC122526780, PRSS21, LTC4S, ZNF394, SYF2, PPP1R13L, EID1, POLR2M, AMIGO2, MMP24OS, MITF, DNAJC12, HLA-A, PPARG, H2BC9, OSER1,
TDRD7, MEA1, GCC2, PTPRE, HBEGF, F8, GPR162, HLA-C, PAFAH2, ARAP2, TSHZ2, ZC2HC1C, CNPPD1, AFF4, ZNF75D, IDH3G, ZKSCAN4, RBMS2, RPRM, HLA-E, CXCR4, CHD9, FMNL1, ERCC1, TMC7,
NBR1, COG4, CRELD1, OS9, IDUA, UBL3, H2AC7, SMNDC1, CRYGB, CYP4B1, PCDH1, CLSTN2, DZANK1, USP6, LAMC1, MSN, TNS2, SFXN3, PREPL, LAMA5, AVPI1, TRAFD1, C1QL1, ATPAF2, TENT5A,
BCKDHA, PCSK7, PTPRM, DGKA, LDOC1, SERTAD3, AMZ2, CPLANE1, RRAS, STAMBP, MED18, HTR2B, UBE2H, SCAF8, ZNF205, DUSP3, SLC35F6, BCL10, BMPR1B, HMBOX1, CCND3, FRMD4B, PTCD2, BAG6, ERCC6,
CD55, CCDC93, IFNAR1, KDM4A, SMPD1, LY6G5C, ARPIN-AP3S2, EIF4A2, BCHE, ZNF574, ELP3, TNFAIP8, TNFRSF10B, MUC1, CAMLG, MBD1, CES1, ITGA6, BASP1, P4HA1, TESK1, NCSTN, RIN1, PDLIM7, RAB5IF,
TICAM1, EFNA1, TAF2, INO80B, AQP3, PMP22, FAT1, ADGRF1, MISP, PIGV, PPM1D, ARHGAP17, GAL3ST4, CDK9, CHIC2, ZBTB40, NT5E, TEAD3, SYNGR3, BAZ2A, ROGDI, APPL2, SKIL, PXDC1, AAR2,
ZSCAN9, IFI16, CLCN1, PTBP2, BAD, DACH1, KRT17, SQOR

Decreased expression (535):
PLK1 LBR CDKN1B NT5DC2 LSM6 MELK MYBL2 CDC20 TCTN1 RPIA PSMG1 SUV39H1 PYCR1 MYC POLE2 CCNA2 CCNB1 NUP85 AURKB HACD3 UBE2C HAT1 USP6NL TOP2A EIF4EBP1
ETFB FGFR4 SLC5A6 BIRC5 FABP5 LDHD PECR PGM1 PSRC1 GET1 PCK2 BLMH B4GAT1 PLEKHJ1 ALDOC KIF15 PCBD1 HMGCS1 IARS2 LOC124907782 CHAF1B HMGA2 DLGAP5 TK1 TMEM97
CDC45 EZH2 HMGCR PHGDH MCM10 PAFAH1B3 DSCC1 ENOPH1 CCNB2 SLC35F2 YKT6 USP1 RFC2 KIF4A CDC6 CDK1 ASPM MAD2L1 MYL9 CDT1 POLR1A STMN1 EXO1 ASF1B PXMP2
SPC25 CHEK2 TIMELESS ERCC6L BORA TPX2 MIS18A FOXM1 KIF11 NCAPG2 AARS1 MTFR1 CDK4 CENPA CDCA3 SLC7A5 FDFT1 RFC3 PBK GINS2 TEDC2 FBXO5 LMNB1 ERO1A FIRRM
HEATR1 SKA1 HMMR EPB41L2 AURKA SOAT2 HADH PARPBP BZW2 TMEM109 POLK KIF14 SCARB1 RACGAP1 PAICS MKI67 SMC4 TROAP NCAPH CDC25A KIF18B PSAT1 NEK2 TFDP1 SLC25A10
OIP5 PDIA5 VGLL4 RFC5 KIF18A ISOC1 GCSH TRIP13 PLK4 SCCPDH PCCB SPDEF DEPDC1 CD320 TLCD3A PYGL PRC1 DCXR FZD7 CCNF G3BP1 SPAG5 ZNF83 POLD1 CDKN3
MTHFD1 DHFR UNG UCHL5 MSH6 NUP37 FANCI UBE2S UGDH ARHGAP11A NUP93 TRIB3 TTK MTHFD2 SHMT2 PARP1 AKR7A2 SEPHS1 CHEK1 PLCB3 CEP55 NEIL3 IFRD2 HMGB2 ATAD2
KIF23 TBC1D10C AXIN1 RFC4 SLC1A4 POLE DBF4 CERK GFUS GTSE1 VDAC1 PUS1 DONSON CENPX TERT ECT2 SMARCC1 DCTD MCMBP DHTKD1 RAD54L UXT GPHN ALG6 CDK2
RIDA CENPE ABL1 BRCA1 SLC2A2 PTGES3 ACTR3B LPGAT1 SIPA1L1 HS2ST1 BLM CHAF1A LSM5 SHCBP1 CLIC4 HBQ1 PDSS1 PAH EPRS1 GMDS MPHOSPH9 MRPS2 TIMM9 PUS7 POLR1G
NDC80 POLR2I MCM6 INCENP RPN1 NDC1 VRK1 CDC25B ITGB3BP MCM4 XPOT TMPO GINS1 PIMREG KIFC1 RECQL4 ITGAE RPS5 NFYB GCAT SAP30 PEBP1 TIPIN TM9SF3 KIF22
NUP133 STOML2 PSMA3 SLC25A13 HJURP WDHD1 CENPF CDCA8 CHMP6 CENPN DTL BUB1 NCAPD3 GINS3 ANP32E POLR3G SNRPA MRPL19 ERBB2 NUDT1 RAMP3 MRPL12 TMA16 LIME1 MCM3
PCYT2 CADPS2 MAP3K4 SNN XPNPEP1 TDP1 SMARCD2 LSM3 TATDN2 NCAPD2 KIAA1549L LOC102724652 AP1AR RRM1 CLN6 VCAN ERBB3 XRCC3 LOC102724560 HSPD1 POLA1 CNDP2 CDC7 ITIH2 PGRMC1
ASPSCR1 GAR1 SEPTIN11 BTBD2 DTYMK SLC37A4 FEN1 FOS ARF5 TTLL12 WDR18 SPDL1 CARM1 NRTN FKBP5 TIMM10 ADD3 MCM5 U2SURP RBM14-RBM4 ETNK2 POP7 CPNE3 TIMM22 HDAC6
SHMT1 ROPN1B UBE2L3 ENAH BUB1B RGS7 VASH2 CEP83 OXCT1 NUCB2 SELE STC2 GLYAT SLC25A40 SNRPD3 BIRC2 GALK1 DCPH1 SLC66A2 SLC27A5 PDS5A MCUB MOCS2 TRAP1 DAZAP1
HMGB1 CHI3L2 ACAA1 OAT VAV3 LAS1L SLC6A1 ICMT SOD1 LARP1 CPAP PKLR HNRNPA3 MRPL39 GLDC MCM7 EXOSC9 CASP8AP2 TMED10 MYBPC1 PAXIP1 TRMT5 TCOF1 HBG1 USP13
ELOVL2 TAF4B PLIN2 DIP2C ABCD3 FANCA EFHD1 DNMT3B ASGR1 PYCR3 CENPU VPS26C RAB4A PPM1H CAMKK2 DDX54 LTF TOPBP1 ELF5 VTI1B DDAH1 PTTG1 QSER1 NAT10 ACSM2A
EXOC5 PDE4B THEM6 NENF DNA2 ABCE1 CENPM SCRG1 CPOX AZGP1 NOL11 NPM3 MAGOHB GLB1L2 PRKDC SLC2A4RG DDX46 THOP1 GPSM2 KHK FBXO41 PUM3 RAD51AP1 TNFAIP6 CDK5R1
ZWINT DCAF10 NLE1 CHPT1 RAD51 SLC43A1 MVD CRLF3 POLA2 HAUS6 KCTD11 RNF130 GPS1 ZDHHC6 PPP2R5D PSIP1 TTYH1 GSTO1 DAO NCAPG MRS2 TOR3A HNRNPM SERPINC1 NFKBIB
FNBP1L TACC3 CPB2 CKAP5 EMC9 KPNA2 MLANA RPA3 PPIF RABEPK AGMAT LIPC STIL KIF20B TPM1 PAQR4 DENND10 ARHGAP19 MYO10 NABP2 MLLT10 LARS1 PSPH HNRNPAB CCNE1
IMPDH1 FPR2 ST3GAL6 TBCD NUP205 ACO1 ANAPC1 DUT RUVBL1 GNAI2 HNRNPA2B1 FKBP14 DNAJC9 SNRNP25 CEBPA MRPL16 PSME1 MRPL23 CKS1B CYBA BOP1 EXOSC8 PRPSAP1 ASNS NASP
AQP4 SIGMAR1 CALML5 CDC25C TXLNG SUSD5 FANCC SDF2L1 RAPGEFL1 MSH2 METTL4 GALNT1 ATF5 MAT1A CLIC3 ADH6 FCHO1 NUS1 MARCKSL1 AUNIP XRCC4 PLPBP E2F1 ABCG5 RFXAP
DCTPP1 SFXN1 LSM2 EPHX2 APOH SAE1 E2F8 PRIM2 MRPS7 SRD5A1

Gene set: CRCGN012_HEPG2_24H:C24
mitoxantrone 0.63 um perturbation at 24 h in HEPG2 (Carcinogenome)
